# CPC008 HCC515 6H-mls-0437633.0003-10.0

Organism: Homo sapiens
Source: Enrichr library LINCS L1000 Chem Pert
Set type: genes differentially expressed after treatment with a drug or compound
Resource: https://clue.io/

Up-regulated or higher (28):
- DTNA (dystrobrevin alpha)
- DCUN1D4 (defective in cullin neddylation 1 domain containing 4)
- SHTN1 (shootin 1)
- BNC2 (basonuclin zinc finger protein 2)
- IFNA2 (interferon alpha 2)
- AP3D1 (adaptor related protein complex 3 subunit delta 1)
- ANK1 (ankyrin 1)
- PDE4DIP (phosphodiesterase 4D interacting protein)
- CRB1 (crumbs cell polarity complex component 1)
- ERAP1 (endoplasmic reticulum aminopeptidase 1)
- PPCDC (phosphopantothenoylcysteine decarboxylase)
- CHERP (calcium homeostasis endoplasmic reticulum protein)
- CEP76 (centrosomal protein 76)
- ATP8B4 (ATPase phospholipid transporting 8B4 (putative))
- ASPH (aspartate beta-hydroxylase)
- RNPS1 (RNA binding protein with serine rich domain 1)
- HDGFL3 (HDGF like 3)
- HAVCR1 (hepatitis A virus cellular receptor 1)
- H3C8 (H3 clustered histone 8)
- C6orf62 (chromosome 6 open reading frame 62)
- HGD (homogentisate 1,2-dioxygenase)
- ARL6IP1 (ARL6 interacting reticulophagy regulator 1)
- CLN3 (CLN3 lysosomal/endosomal transmembrane protein, battenin)
- CASKIN2 (CASK interacting protein 2)
- CDK10 (cyclin dependent kinase 10)
- NPHP4 (nephrocystin 4)
- XPNPEP1 (X-prolyl aminopeptidase 1)
- DDX3X (DEAD-box helicase 3 X-linked)

Down-regulated or lower (59):
- ARFGAP1 (ARF GTPase activating protein 1)
- ASMT (acetylserotonin O-methyltransferase)
- PMPCA (peptidase, mitochondrial processing subunit alpha)
- AFF1 (ALF transcription elongation factor 1)
- ITGB3 (integrin subunit beta 3)
- EIF4B (eukaryotic translation initiation factor 4B)
- ATXN1 (ataxin 1)
- LRFN4 (leucine rich repeat and fibronectin type III domain containing 4)
- DKFZP434A062 (uncharacterized LOC26102)
- CD7 (CD7 molecule)
- AHCYL2 (adenosylhomocysteinase like 2)
- TANC2 (tetratricopeptide repeat, ankyrin repeat and coiled-coil containing 2)
- ATF4 (activating transcription factor 4)
- ITPR1 (inositol 1,4,5-trisphosphate receptor type 1)
- CENPS (centromere protein S)
- PHKB (phosphorylase kinase regulatory subunit beta)
- FASTKD5 (FASTK mitochondrial RNA regulator 5)
- PNLIPRP2 (pancreatic lipase related protein 2 (gene/pseudogene))
- DNTTIP2 (deoxynucleotidyltransferase terminal interacting protein 2)
- DTX2 (deltex E3 ubiquitin ligase 2)
- ST3GAL6 (ST3 beta-galactoside alpha-2,3-sialyltransferase 6)
- APOE (apolipoprotein E)
- IL22RA1 (interleukin 22 receptor subunit alpha 1)
- ZNF821 (zinc finger protein 821)
- CUL5 (cullin 5)
- DMWD (DM1 locus, WD repeat containing)
- PCLAF (PCNA clamp associated factor)
- HDC (histidine decarboxylase)
- ACKR4 (atypical chemokine receptor 4)
- DDR2 (discoidin domain receptor tyrosine kinase 2)
- SEC63 (SEC63 protein translocation regulator)
- GAR1 (GAR1 ribonucleoprotein)
- ZNF83 (zinc finger protein 83)
- SGF29 (SAGA complex associated factor 29)
- ANKRA2 (ankyrin repeat family A member 2)
- DDX18 (DEAD-box helicase 18)
- ALDH3A2 (aldehyde dehydrogenase 3 family member A2)
- GGCX (gamma-glutamyl carboxylase)
- KIF22 (kinesin family member 22)
- CDC14B (cell division cycle 14B)
- ATP6V0C (ATPase H+ transporting V0 subunit c)
- ID4 (inhibitor of DNA binding 4)
- ADAR (adenosine deaminase RNA specific)
- PTPRC (protein tyrosine phosphatase receptor type C)
- ATP2A3 (ATPase sarcoplasmic/endoplasmic reticulum Ca2+ transporting 3)
- FAM149B1 (family with sequence similarity 149 member B1)
- AAK1 (AP2 associated kinase 1)
- NPBWR2 (neuropeptides B and W receptor 2)
- TALDO1 (transaldolase 1)
- ENPP1 (ectonucleotide pyrophosphatase/phosphodiesterase 1)
- AMDHD2 (amidohydrolase domain containing 2)
- RARB (retinoic acid receptor beta)
- ATP2B1 (ATPase plasma membrane Ca2+ transporting 1)
- CYSLTR2 (cysteinyl leukotriene receptor 2)
- GM2A (ganglioside GM2 activator)
- ADCK2 (aarF domain containing kinase 2)
- NR2F6 (nuclear receptor subfamily 2 group F member 6)
- ARHGAP35 (Rho GTPase activating protein 35)
- CHD8 (chromodomain helicase DNA binding protein 8)
